Gene set: BCAT2
Species: Homo sapiens
Database: Enrichr library LINCS L1000 CRISPR KO Consensus Sigs
Set type: genes differentially expressed after knockdown, knockout, mutation or overexpression of the named gene
Resource: https://maayanlab.cloud/sigcom-lincs/#/Download

Up-regulated or higher (247):
SCGB2A2, DBF4, MCM6, KRCC1, SUB1, BID, LMO3, PRKD3, MRPL12, ARPC1A, HGSNAT, SVIL, SDC1, HMGN4, FCGBP, MLEC, CHP1, SUSD4, ASB13, RUVBL1, TMEM255A, AKT3, HSPA14, PSRC1, NEK2,
SETD6, OLFM4, LTB, PRKACB, POU2AF1, ZBTB20, KIF18B, CRISP3, MICAL2, CLCA2, CIAPIN1, PLP2, KRT15, CD320, PIK3IP1, RBL1, SHCBP1, CLC, SLC6A16, PTPN4, APBA2, PHYH, PTPRK, TARDBP, ADGRF5,
MUC2, TMSB15A, CAST, P3H2, SRGN, COL1A2, LTBP1, GPX2, DDX3Y, S100A7, LRRC15, IKBKE, ANXA4, CYP4F3, R3HDM1, ECH1, PMS1, GMPS, PUS7, EIF1AY, TASOR, GOLPH3L, ANAPC13, NTS, TMEM106B,
NOX4, RTL8C, DLD, MTERF3, SERPINI1, SOX11, CKAP4, PCLO, PIP, DERA, PLAAT1, MMP7, TENT5C, NAE1, FLOT2, YME1L1, SUCLG2, LACTB2, NIPSNAP2, PRKAR2B, DUOX2, NHERF1, SLC47A1, GNG11, CYFIP2,
NUSAP1, SPRR3, SNRNP40, MEF2C, CSGALNACT1, FAM216A, TSPAN4, NTRK2, CHPT1, TM4SF1, GALNT10, SFRP1, PPA2, DBI, GGH, STC1, AKR1B10, FBN2, CXCR4, GINS1, CBX5, MMP12, PI3, WWOX, ABCC5,
ADCY2, IFT81, FZD10, NELL2, ADI1, UCP2, LY6D, TMEM123, FIS1, NETO2, ST6GALNAC2, RNASE2, LXN, PLAC8, DIP2C, RARRES1, NDNF, BPHL, ENTPD3, LAPTM4B, NUP133, CIB1, ANXA6, PLXNC1, PON2,
COL5A2, HPGD, GOLGA8H, SSX2IP, MFNG, WWTR1, MDFIC, LTF, PPP2R3A, SEPHS1, CNN3, TSPYL5, DENND2D, IL27RA, ECT2, TMEM45A, CCNH, MAN2A1, LSM6, NRN1, KDM5D, SNCAIP, RANBP1, PVALB, ELANE,
LYZ, ACAT1, DYNC1I1, RGS3, SNX4, AURKA, SPC25, NEFM, CCP110, IARS2, NID2, CXCL14, MYBL1, KCNS3, CLCA1, HMMR, EFHD1, ALDH1A1, MOXD1, HMGB2, STAT4, LCN2, UGP2, MMP1, HPD,
HOPX, AZU1, VTCN1, LEF1, LY86, CHN1, SCD, NUDT11, TXNDC9, CASP10, STEAP3, AGR2, UBE2J1, SDHAF3, TRIM13, ACO1, SNTB2, ALDH3A1, CYP51A1, DLGAP5, SETMAR, DLK1, CFD, CLCA4, FRZB,
KRT20, ARHGAP15, NPTX2, PDE4D, MAD2L1, MUC4, UBE2E3, UCHL1, SKP2, NQO1, NME4, HDGF, RPS4Y1, KRT19, RUFY3, NUP88, MCUB, SLC25A13, JCHAIN, HLA-DQA1, KRT13, SLC38A1

Down-regulated or lower (241):
ABAT, ABCG1, ABHD4, ACSL1, ADAM10, ADAMTS1, ADAMTS5, ADH1B, ADIRF, ADRB2, AGTR1, AKAP12, ALDH1A3, ANPEP, ANXA3, ANXA5, AOC1, APOD, AQP1, AREG, ARG1, ARMCX3, ARPP19, ATF3, ATF4,
ATF5, BCAR3, BIRC3, BTG1, C5AR1, CA2, CARD10, CASP7, CCDC86, CCND2, CCR7, CD40, CD58, CDA, CDH11, CDKN1A, CDR2L, CEBPB, CEP57, CHMP4A, CHN2, CLN5, CNPPD1, COBL, COG7,
COL4A2, COL9A3, COMP, CPE, CRABP2, CTNND1, CTSV, CXCL10, CXCL11, CYB5R2, CYP1B1, DDIT3, DDX21, DDX42, DEFB1, DEPP1, DEPTOR, DNAJA3, DNAJB2, DNAJC12, EEF1A2, EFNB2, EGR1, EGR2, EIF2S3,
EMP1, ENPP2, ENPP4, EPAS1, EPCAM, EREG, ETS2, F3, FABP4, FABP5, FBN1, FHL1, FLRT3, FSTL3, FTH1, FZD5, G0S2, GAB2, GADD45B, GAS1, GAS6, GAS7, GC, GM2A, GPX3,
GRN, GSTP1, HLA-B, HLA-DQB1, HMOX1, HNMT, HSPA5, HSPA6, IDO1, IER5, IFI27, IFI44L, IFI6, IFIH1, IFIT1, IFIT3, IGFBP2, IGFBP6, IL1A, IL1B, IL6, IRF1, IRF7, IRF9, IRS2,
ISG15, IVNS1ABP, KAZN, KCTD12, KHDRBS3, KLF4, KLF5, KLF6, KLK10, KLK11, KLK6, KLK8, KRT14, KRT17, LAMB3, LGALS3, LIG4, LIMA1, LIMK2, LPL, LYPD1, MAFB, MAGEB2, MBNL2, MCOLN1,
MECOM, MEX3C, MFAP5, MMP19, MPHOSPH8, MPPED2, MT1E, MT1M, MX1, MYC, MYRF, NBPF10, NCF2, NEU1, NFKBIE, NPR1, NRBF2, OXA1L, OXTR, PACSIN2, PDLIM4, PDZD2, PEA15, PECR, PHLDA1,
PICALM, PMAIP1, PMEPA1, PPP1R13B, PPP1R15A, PRNP, PRPF6, PRSS8, PTGER4, PTGIS, PXDC1, RAB11FIP1, RAB40B, RALA, RB1, RCAN1, RGCC, RGS2, RHOD, RNASE1, RND1, RPS6KA2, RRAGC, RRBP1, RRP12,
SAP18, SCG2, SCNN1A, SEMA3G, SEPHS2, SERPINB2, SERPING1, SLC25A6, SLC31A2, SMAD6, SMTN, SORBS1, SOX4, SOX9, SPINK1, SST, STC2, TBC1D8, TCAF1, TGFBR2, THBS1, TICAM1, TIMP1, TIMP3, TIPARP,
TLR4, TNFRSF12A, TPM2, TRAF4, TRIB3, TSC22D1, TSPAN8, TXNIP, UNC13B, VAV3, VEGFA, WSB1, YAP1, ZBED2, ZBTB10, ZMAT3
